Gene list: Fluvoxamine (maleate)_AN3 CA
Species: Homo sapiens
Database: Harmonizome dataset Tahoe Therapeutics Tahoe 100M Perturbation Atlas
Description: Fluvoxamine (maleate) perturbation in AN3 CA cell line (Tahoe Therapeutics)
Set type: drug perturbation
Association: gene-drug perturbation associations by differential expression of gene following drug perturbation
Measurement: gene expression by RNA-seq

Increased expression (100):
- HSP90AB1 (heat shock protein 90 alpha family class B member 1)
- VEGFA (vascular endothelial growth factor A)
- EEF2 (eukaryotic translation elongation factor 2)
- FTH1 (ferritin heavy chain 1)
- RPS2 (ribosomal protein S2)
- TMSB4X (thymosin beta 4 X-linked)
- EEF1A1 (eukaryotic translation elongation factor 1 alpha 1)
- NPM1 (nucleophosmin 1)
- HNRNPA1 (heterogeneous nuclear ribonucleoprotein A1)
- BCOR (BCL6 corepressor)
- TOP2B (DNA topoisomerase II beta)
- DNAJC5 (DnaJ heat shock protein family (Hsp40) member C5)
- PDK4 (pyruvate dehydrogenase kinase 4)
- USP9X (ubiquitin specific peptidase 9 X-linked)
- EIF3A (eukaryotic translation initiation factor 3 subunit A)
- SFPQ (splicing factor proline and glutamine rich)
- RPL3 (ribosomal protein L3)
- HNRNPU (heterogeneous nuclear ribonucleoprotein U)
- RPS12 (ribosomal protein S12)
- HIVEP2 (HIVEP zinc finger 2)
- PCBP2 (poly(rC) binding protein 2)
- SRRM2 (serine/arginine repetitive matrix 2)
- HNRNPH1 (heterogeneous nuclear ribonucleoprotein H1)
- ARHGAP21 (Rho GTPase activating protein 21)
- PDE10A (phosphodiesterase 10A)
- SET (SET nuclear proto-oncogene)
- ITGB1 (integrin subunit beta 1)
- MYOF (myoferlin)
- EIF4B (eukaryotic translation initiation factor 4B)
- BNIP3 (BCL2 interacting protein 3)
- ANO6 (anoctamin 6)
- PRRC2C (proline rich coiled-coil 2C)
- ZMIZ1 (zinc finger MIZ-type containing 1)
- PDE4D (phosphodiesterase 4D)
- RPS3 (ribosomal protein S3)
- RAD51B (RAD51 paralog B)
- ZNF608 (zinc finger protein 608)
- CTNNA1 (catenin alpha 1)
- EIF4G2 (eukaryotic translation initiation factor 4 gamma 2)
- BRD2 (bromodomain containing 2)
- HSPA8 (heat shock protein family A (Hsp70) member 8)
- RFX2 (regulatory factor X2)
- AKAP12 (A-kinase anchoring protein 12)
- RPS18 (ribosomal protein S18)
- SFTPA2 (surfactant protein A2)
- SOX4 (SRY-box transcription factor 4)
- AATF (apoptosis antagonizing transcription factor)
- EGFR (epidermal growth factor receptor)
- EIF4G1 (eukaryotic translation initiation factor 4 gamma 1)
- KCNE4 (potassium voltage-gated channel subfamily E regulatory subunit 4)
- VIM (vimentin)
- TPM3 (tropomyosin 3)
- SAMD4A (sterile alpha motif domain containing 4A)
- RACK1 (receptor for activated C kinase 1)
- IGF2 (insulin like growth factor 2)
- SERBP1 (SERPINE1 mRNA binding protein 1)
- CNN3 (calponin 3)
- ICE1 (interactor of little elongation complex ELL subunit 1)
- PTP4A2 (protein tyrosine phosphatase 4A2)
- ADM (adrenomedullin)
- RPL26 (ribosomal protein L26)
- PIK3R1 (phosphoinositide-3-kinase regulatory subunit 1)
- FRMD6 (FERM domain containing 6)
- ATF4 (activating transcription factor 4)
- RPS3A (ribosomal protein S3A)
- BOC (BOC cell adhesion associated, oncogene regulated)
- HSP90AA1 (heat shock protein 90 alpha family class A member 1)
- RPS7 (ribosomal protein S7)
- SLK (STE20 like kinase)
- CHD3 (chromodomain helicase DNA binding protein 3)
- TLN1 (talin 1)
- ZNF146 (zinc finger protein 146)
- LAMC1 (laminin subunit gamma 1)
- H4C15 (H4 clustered histone 15)
- ID2 (inhibitor of DNA binding 2)
- DDIT4 (DNA damage inducible transcript 4)
- TRIP12 (thyroid hormone receptor interactor 12)
- SIK3 (SIK family kinase 3)
- YBX1 (Y-box binding protein 1)
- MED13L (mediator complex subunit 13L)
- ARHGAP5 (Rho GTPase activating protein 5)
- EZR (ezrin)
- NCOR2 (nuclear receptor corepressor 2)
- RALGAPA2 (Ral GTPase activating protein catalytic subunit alpha 2)
- UGGT1 (UDP-glucose glycoprotein glucosyltransferase 1)
- RNASE1 (ribonuclease A family member 1, pancreatic)
- HNRNPM (heterogeneous nuclear ribonucleoprotein M)
- BCORL1 (BCL6 corepressor like 1)
- OSBPL10 (oxysterol binding protein like 10)
- TSHZ2 (teashirt zinc finger homeobox 2)
- AOPEP (aminopeptidase O (putative))
- SKAP2 (src kinase associated phosphoprotein 2)
- DENR (density regulated re-initiation and release factor)
- MATR3 (matrin 3)
- HOXA3 (homeobox A3)
- H1-4 (H1.4 linker histone, cluster member)
- ATP11A (ATPase phospholipid transporting 11A)
- SDF4 (stromal cell derived factor 4)
- TAF1D (TATA-box binding protein associated factor, RNA polymerase I subunit D)
- KDM4C (lysine demethylase 4C)

Decreased expression (100):
GAPDH, PABPC1, PEG10, MGP, ACTG1, CENPF, RPS24, CADM2, IER3, TUBB, RPLP0, PTMA, KPNB1, ARL6IP1, TOP2A, B3GALT1, TPT1, MEOX2, CENPE, DEK, SBF2, NFIB, RPL34, RPS6, HSPA5,
RPS11, RPS23, APBB2, COL1A2, MKI67, RPS19, ARID2, TPK1, TMSB10, PTK2, SRPK2, HSP90B1, NUCKS1, HMGA2, RPLP1, FOXC1, PDIA3, CCNI, COTL1, TUBA1B, TPX2, RPS25, MIS18BP1, RPS10, NDRG1,
RPL27A, RPS13, AP3B1, TPM4, RAD21, WASF2, NFIA, RFC3, FBXO11, CHCHD2, RPL8, S100A9, RANBP17, UBE2D2, RAB7A, FTL, NPEPPS, CMSS1, KLHL24, NNT, AK1, DLG1, KHDRBS1, RPS15, ECT2,
LUC7L, USP3, TAX1BP1, SCD, PRKG1, RPS21, RPL35A, HDLBP, GNB1, NUFIP2, NEK7, BCAS3, R3HDM1, KIF13A, RPL32, ATP5F1B, WSB1, RPL28, GNAS, TUT4, RAB1A, FSCN1, G2E3, RPS5, DIAPH3
